A549 MK-5108 10NM 24H
Homo sapiens, Enrichr library Sciplex Drug Perturbation Signatures 2025

Set type: genes differentially expressed after treatment with a drug or compound
Resource: https://jaspar.elixir.no/

Up-regulated or higher (499):
PTPRM, DHX15, NUDC, PACSIN2, RTN4, GALNT2, TCF12, PON3, ITSN2, FN1, TBK1, BCAS1, AKR1C2, SRBD1, PURA, PPP3CA, BIRC5, KIRREL3, AKR1B10, FBXO11, POGLUT1, EIF4G2, CENPF, ARL4C, RPS12,
TNS3, IKBIP, DLG5, ETFA, GSK3B, MAML2, RBFOX2, DDX10, FAM107B, RBBP8, DCBLD2, ZNF780B, YIPF3, ATXN2, SORT1, RPN2, COX4I1, LAMB1, SLC25A2, SLC43A2, RPS5, SP3, EIF2AK3, BAZ2A, PHB1,
MPRIP, SEPTIN9, ADSS2, FCHSD2, HSPH1, PRRC2A, GPX2, GFOD1, CAPN7, GRB2, MYRF, ADAM15, NPAS2, MBNL1, PACS1, FOXJ3, FAM168B, PIK3C2A, ERC2, KLHDC10, EPB41L1, USP3, CDK6, ZC3H18, TET3,
GULP1, HERC2, ISG20L2, STAT6, KAT6B, COX6B1, UBE2M, PFN1, PHPT1, DDB2, RAB10, ADAM17, PTGES2, EEF1D, MARCHF6, PRKCI, SSRP1, RNF103-CHMP3, LRRFIP1, RPS27, POTEF, PCM1, MEN1, DIP2B, UBR4,
AHNAK2, RBM47, HNRNPK, OSBPL10, KIAA0753, HNRNPR, KLF5, EIF4E, LRCH1, AKR1C3, SETD7, GALNT10, HMBOX1, WWC1, CAMK1D, PRR12, ZNF195, SCYL2, MUC5AC, CLTC, PKN2, SDK2, BIN1, NBR1, NEDD9,
RBL2, CEP112, WASF2, TMEM131, GAPDH, STK24, SLC39A14, ZNF496, NME1, DCLK2, KIAA1671, QDPR, PRKAR2A, SRRM1, LMAN2, MAGI2, COG7, KPNA3, ASPH, TBC1D14, DARS1, ENOX2, TPM2, ZMAT3, AGR2,
CINP, ARHGAP12, EIF2AK4, RAD17, RRBP1, CD151, RABGAP1, LIMCH1, TSKU, ARCN1, LMNA, SLC12A2, SPTBN1, GYS1, IGSF1, ALDH1A1, NHSL3, TFF1, PRR11, ATP2B1, ATP13A3, PRSS3, RPLP0, EIF3H, NCAPD2,
REV3L, LBR, RPL18, DHX30, GNE, DDX56, EXOC6B, CDC123, S100A10, MIS18BP1, UTY, SPATS2L, DYNC2H1, HSP90AA1, SLC27A2, NCOA7, IWS1, FMN1, KLHL27, NBEAL1, MAP4, ZNF654, NINL, ABTB3, DDX27,
PARD3, PDLIM5, BUD23, NHP2, ULK2, NDUFAF6, STMN1, MYO9B, IP6K1, CLPTM1, FBXO16, TUBB, UBE2E2, NETO2, STAT5B, NQO1, RPL15, CHMP2A, G2E3, STK32B, CELSR2, UQCRC2, SPECC1, PCNX4, CCAR1,
IGSF11, RTN3, MPG, EEF2K, HIPK2, UBE2H, UCK2, NOLC1, TBC1D5, MAP7, NUP88, ADD1, SHOC2, RGS17, SLC30A7, RBM25, MYOF, HPGD, LCLAT1, KRT19, APOBEC3C, IGF2BP1, CDC42SE2, FAT1, RILPL2,
AKR1C1, HSP90B1, KDELR1, QRICH1, SNRPB, ZMYND8, MLEC, ACOT9, CDC42SE1, HARS1, FNBP4, SNTB2, TRAPPC12, TRIP11, ZFP36L1, EFNA5, ELAC2, TASP1, POLR3C, ALDH3A2, KRT7, ZFHX3, MYO1B, SENP5, UPF2,
P3H1, RPL4, H3-3B, HKDC1, TGIF1, SEC11A, SETX, RAN, PPP2R1A, MYO1E, ARPC3, KRT18, HSP90AB1, CFAP44, ARHGEF12, CAP1, IMMP1L, NR3C1, TUBB6, XPO1, ACTN4, SYNJ2BP, MZT2B, AHNAK, USP4,
PIGN, NDFIP1, ITM2B, SETD2, DNAJC10, MBD4, HIVEP1, KRT8, SPTLC2, PAK4, GEMIN5, ABLIM1, RBMS1, ERO1A, CEP55, LGALS3, UBC, PRRC2C, DSG2, CEACAM6, TRNP1, HMGCS1, MAPRE2, SLC15A4, GALNT15,
EEF2, ERP44, APPBP2, COMMD1, RPS4X, FTH1, RAD21, ANKRD11, SYNRG, DGKZ, SFXN4, VGLL4, DEDD2, CELF1, INHBB, SRC, ABCC2, PTPRJ, BMS1, FLNA, EIF2S3, GOLGB1, ADGRG6, LRP1B, KDM2A,
GLIS3, PPIB, PM20D1, MDM2, MTX2, CCT3, TRRAP, SIPA1L1, RPS11, GNB1, UCHL1, PTPRF, ATP9A, PCYOX1, SSR2, YWHAB, CD24, PCSK6, TSTD2, CLIC4, METTL6, SLC20A2, POLR1B, SLC38A7, PDGFD,
THRAP3, PLD5, MTHFD2L, CCNI, RAB11FIP1, MED13L, SMIM44, TOP2A, ALMS1, ZBTB38, MORC4, ANKRD33B, S100A6, SFMBT2, AATF, MGME1, PRRC2B, PALS2, ZNF280D, MKI67, PRAG1, CDC25B, TPI1, LOC112694756, ZNF782,
ZNF43, MAGT1, MAGI3, TM4SF1, TPCN1, TCP11L1, ATIC, SEC24D, XRCC5, CSDE1, RPS19, CCDC14, SLC7A11, ZNF106, CALM1, RPL38, RPS23, COPS2, HDAC8, PDIA6, NTN4, USP32, MFHAS1, TKT, RACK1,
FTL, GPR135, PTMS, MATN2, RPS7, TBC1D8, RCOR1, DYM, CLTA, SERPINA2, GNPDA1, UQCRH, RPLP2, SMG6, PCLAF, ACAD9, DSPP, NLGN4Y, CPEB4, CKAP5, UBL4A, QRSL1, GOT2, CEMIP2, RPL7A,
TNFRSF21, S100PBP, ABL2, MMP7, YWHAZ, MXD4, EIF4G1, NDUFAB1, ZFP36L2, MYLK, TMEM164, PDZD8, SFTPA2, MTOR, GNAI1, ARSJ, ITGB4, RPS6KB1, CAPNS1, ALDH3A1, NTRK3, ACTN1, PDS5A, VPS72, CLDN2,
SGMS1, TOX3, HNRNPD, TIMELESS, BMP4, SMAD3, EPN1, PERP, MGST1, PFKFB3, S100A4, N4BP2, AREG, SLC16A5, CUEDC1, BCL2L1, TRIP4, NRIP1, EZR, ANXA2, CYB5B, MRTFA, CIZ1, KIAA1958

Down-regulated or lower (498):
ZNF609, PTPN12, ST6GAL2, KIF13A, AUH, COL4A4, TUT4, AXL, PHF3, RPL29, NUDCD3, ZBTB20, SEC14L1, FBXL17, MKLN1, SMARCC1, CLIP2, XIAP, CSGALNACT1, MYADM, MARK4, GPCPD1, ANKRD17, SLMAP, ANKRD27,
BLTP3B, C2CD5, IGF2BP3, PTPN14, METTL16, RAB3GAP2, RAD23B, NBEA, TGFBR2, PTK2, ABCC4, TXNRD1, AHI1, ASPM, ARHGAP26, CFH, GPR107, KLHL8, KSR1, CANX, RARS1, CDK5RAP1, KIF21A, BAIAP2L1, XPR1,
MARCHF7, COA1, ETNK1, PLA2G4A, CA12, MTUS1, RPL28, APPL2, JUP, TLK2, NCEH1, GNAQ, ASAP2, TACC1, SBF2, DOCK10, TRPC4AP, TTLL10, SUCLG2, PPP1R9A, GCLM, TEAD1, PRKCSH, IQGAP2, RAP1B,
CLU, LRRFIP2, FCGBP, SLC30A6, CD99L2, INTS6, PPP2R5A, SYNJ2, CRK, MAP3K14, USP34, RARB, CADM2, BCAS3, PAIP2, COG5, TACC2, USP25, SSH2, SERINC5, LONP2, ADIPOR2, RABEP1, LTBP1, NR6A1,
TTC7A, PSD3, MGAT5, PTPN4, PHKA1, SPAG9, ZZZ3, DHRS3, TAOK3, UGDH, TSEN2, CPT1A, P3H4, PMEPA1, WAC, LTBR, HLA-E, ARF4, USP33, TSC22D1, ERBIN, DPY19L1, THRB, SIPA1L3, EIF3A,
PHGDH, IRS2, CD320, ARMH3, ANXA7, KMT2E, NIPSNAP1, USP7, POLK, LSM14A, TPM4, N4BP2L2, RSL1D1, ARL15, ZBTB1, KRT81, SNX6, PDE4D, RUSC2, XBP1, DNAAF9, CDK13, ABR, PPP2R2A, STRN,
MAP4K3, NAP1L1, UACA, ZNF236, LUC7L3, STXBP5, PAFAH1B1, SLC41A2, PTGR1, PON2, RERE, CNTN1, LARGE1, RAB3GAP1, IBTK, TLN2, THSD7A, FBXW7, TENT4B, TMTC2, MATR3, ADAR, CHN1, CDK19, TPX2,
ANKLE2, CLIP1, MYCBP2, HIF1A, GCFC2, GMDS, CNTNAP3B, SLC25A26, MDN1, FOXK1, GPRC5A, ANAPC5, MUC5B, FANCC, KTN1, KYNU, PIGB, FAM161A, ELL2, IL6ST, GALNT11, PRPF3, EPHX1, DNAJC11, NAA50,
TUT7, PRDX1, GOSR1, GMPS, ATP1A4, ARID1A, CCND3, SMIM14, VPS35, TAF15, RMND5A, STRBP, PRKCA, SLC35B4, MYO19, ESRRA, FZR1, IARS1, EIF4G3, VPS35L, HNRNPUL1, RASAL2, NPRL3, RNF19A, LGR4,
UEVLD, RALGAPA2, ZNF148, DAPK1, KANSL1, P3H2, ONECUT2, CLASP2, KANK1, SPRED2, HEATR5B, UBA2, NEO1, TTC28, KDM3B, FMNL2, LMBR1, ATP1B1, WDPCP, GALM, NRAS, EGLN1, TGOLN2, GATAD2B, NUP210,
ZSWIM6, SIN3A, RAB1A, TPD52, TUFM, RSKR, GFPT1, MBTD1, CHPT1, CTCF, PHLPP1, RNF121, WWOX, PRKDC, MLLT3, THSD4, PIP5K1A, SLC38A2, EML4, RPN1, KHDRBS1, RPL27A, CRTAC1, TUBA1C, CYP24A1,
FYCO1, NCOR1, PSME3IP1, PPM1B, ZMAT4, CYP2S1, TLK1, PCCA, CDC27, PHF20, NCOA2, GLDC, BABAM2, RICTOR, RANBP17, BSG, PDE8A, GNB5, RAB11FIP3, KIAA0319, NUMB, ZMYM2, ATP1B3, COASY, CNTNAP3,
DENND5B, DNPEP, MYO10, NUP98, FBXO17, MORF4L1, SF1, ARHGEF28, CUX1, NKTR, NRG1, RBFOX3, DDX46, EHBP1, FBXL20, SUPT6H, MACROD2, PTPN2, JMJD1C, MIPOL1, SH3D19, TOP3A, MYO1D, NCOR2, RIN2,
UBTD2, UBXN2A, PTPRK, GOLGA4, MAP3K20, ANKRD44, SLC38A1, KIF1B, SREK1, TNPO1, FBL, PLCB1, MYO15B, FADS2, GRAMD1A, PATJ, USP15, AKT3, RAPH1, TYK2, MAP3K13, FANCA, UBAP2, DENND4C, DSCAML1,
SUPT3H, WIPF2, PTBP2, PREPL, LRIG1, LRMDA, ANAPC7, KIF11, SLCO3A1, TANK, PRPF8, LCOR, MPHOSPH9, CEP170, SH3PXD2A, MISP, PPP2CB, FNDC3B, UBE2K, SERPINE1, BCL2L13, USP13, UGGT1, ATXN3, ATXN1,
GPATCH8, SPIDR, GTF2I, NSD1, FAM219A, CNNM1, IMMT, NSD2, SNAPC3, SNX13, SMC6, UBE2R2, MED29, GLS2, ASH1L, C5, KRIT1, CTPS2, BRAF, PCNX1, IPO9, DIS3L, ACER3, AGTPBP1, ARHGAP32,
TM4SF20, SPPL2A, MAML3, UBE3C, PLS3, HECTD4, BAZ1B, ELF2, DHX29, SVIL, NCOA6, ABCC3, NUP160, HNRNPLL, USP24, MARF1, NUMA1, UHRF2, AMBRA1, ZNF302, DYNC1H1, SLC7A5, BIRC6, NEK9, TFCP2,
SLC22A3, CACNA1D, SLC16A3, GTPBP4, CCDC57, POLR1A, NR5A2, WDR59, PLD3, CP, DNAJC7, RBM6, POFUT3, OSGIN2, MARK3, TBX18, ARID1B, FAF2, FRYL, CDHR3, PHC3, AGFG1, SEPTIN11, ALG8, DOCK5,
ZNF638, PPP4R1, BLVRB, SMYD3, PLP2, EARS2, GBE1, PAQR5, RALGAPA1, LPCAT3, GPC6, ZRANB3, BTBD9, IFT74, VPS13A, CYRIB, CDC42BPB, RABGAP1L, NTS, SART1, SHANK2, GPR39, YARS1, LARP1, PHLPP2,
NUFIP2, SLC39A11, POLR2A, TNPO3, ITPR2, LIN9, MAP3K3, MGLL, DYNC1LI1, ERRFI1, WRN, CAAP1, SMURF2, BCAT2, PUM2, COX5A, SHTN1, BTBD1, GSR, TUBD1, SMARCC2, FGA, LRP6
